Organism: Mus musculus
Source: Enrichr library Gene Perturbations from GEO
Set type: genes differentially expressed after knockdown, knockout, mutation or overexpression of the named gene
Resource: http://www.ncbi.nlm.nih.gov/geo/

Up-regulated or higher (312):
Glo1 Prdx1 Gm5643 Igh-VJ558 Tiparp Samsn1 Aqp1 Ggta1 H2-Ab1 Cd9 Sox18 Eif4a1 Gadd45g Fpr1 Rgcc Ear1 Ear2 Calm2 Sdcbp Rps2 Oaz1-ps Chia1 Slc39a8 Ampd3 Lyve1
Gm6402 Rheb Ifitm2 Birc3 Fas Igfbp3 Bpifb1 Mgp Rap1a Plbd1 Slc12a2 Nupr1 Ldha Sowahc Gvin1 Pam BC028528 Gm4076 Rps14 Pmaip1 Plin2 Prdx6 Ifi205 H2bc13 Scd2
S1pr3 Ccl9 Hsd11b1 Iigp1 Jchain Camp Hspb1 F13a1 E430024C06RIK Rplp0 Upp1 Hck Prnp Cd44 Rpa1 Capns1 Pcolce2 Tsc22d1 Gbp2 Scgb3a1 Itih4 Saa3 Fcer1g Ccl4 Cd14
3930401B19Rik Ifrd1 Actr3 Hp C3 Thbs1 Hnrnph2 Por Ccl2 Wtap Ptpn12 Irgm2 Inhbb Rps27a Ifitm1 Plat Mdh2 Gm13889 Sqstm1 Pnrc2 LOC100504949 Ltf Fmo2 Anxa1 Pink1
Tyrobp Litaf Ppbp Pla2g7 Rbm3 Xbp1 Wfdc17 Orm1 Sod2 Rap1b Srgn Sdhb Glrx S100a11 Ngp 1200015M12Rik Tgm2 Igkv8-30 Man2a1 Rpl6 Reg3g Slc3a2 Hopx Wfdc21 Atp5pd
Lyz1 Chmp4b Lgals3 Igtp Gm5805 Rpl12 Ly6c1 Nme2 Ier3 Xdh Igkv6-23 Il6 Bnip3 Myd88 Pira1 Rapgef5 Scarb2 Ctss Serpina3n Bcar3 Plac8 Ccl3 Rpl11 BC018473 Clec5a
Secisbp2l Ear12 LOC100044627 Tnip1 Rpl14 Hint1 Slc10a6 H2bc4 Gm3579 Krt79 Smad1 Cdc42 Gapdh Ly6e Selenbp1 Lbp AW112010 Cybb S100a4 Tmem37 Saraf Rpl14-ps1 Alox5ap Ctsh Vamp8
Rnd1 Rtp4 Fcgr2b Fmnl2 Plpp1 Casp4 Ccl19 Tnfaip3 Pik3ap1 Icam1 Psmb4 Riok3 Gm16374 Slc15a3 Map1lc3b Hipk3 Abca1 Fpr2 Acvr1b Sphk1 Gm12508 Gsto1 Mpeg1 Slc15a2 Rnh1
Psma2 Cebpd Lpl Rcan1 Serpina3g Slc44a2 LOC630855 Kctd10 Psmd14 Ms4a4d Ifi47 Fdx1 Timp1 Pcna H2-K1 Scd1 Ccl21a Ctsb Tgtp1 Ctsd Adam9 Atp6v0c Ctps1 Rbm7 Rpl32
Ctla2a Fabp5 Ccl6 Ifi211 Cd302 Capza2 Bcl2a1d Slfn2 Spp1 Osmr Samd9l B2m Slc34a2 Ftl1 GM19558 Sdc4 Uap1 Cd74 Plscr1 Twf1 Mid1ip1 Rpl7 Tifa Avpi1 Psmd6
Lcn2 Chi3l1 Sult1d1 Il33 Mal2 Inpp5b AU040972 Chil3 Ifitm3 Il1rn Psmd8 Lrg1 Akap12 Fabp1 Gda Fmo3 Irgm1 Itgb2 H2az1 Cd53 Gpihbp1 Sat1 Retnla Olfm4 Ubc
1200016E24RIK Cxcl1 Slc25a5 Prdx5 Gbp10 Ifit1 Arg2 Rps9 Lox Ifitm6 Lgals9 Mt1 Plek Irf1 Gclc Rps7 Slpi Mrc1 Bcl3 Lcp1 Fnbp1l Actc1 Larp4b Ackr3 Rpl13a
Gja1 Mt2 Cd200 Stat3 IL1F9 Serpine2 Cd68 Rab18 GM3601 Clec4e Vmp1 Pirb

Down-regulated or lower (288):
2310022B05Rik, 2810001A02Rik, 6230424C14Rik, A430108E01RIK, Ace, Acod1, Actb, Actg1, Adgrf5, Adh1, Ager, AI956758, Alad, Aldh1a1, Antxr1, Anxa5, Aplnr, Arhgdia, Arl3, Atg3, Baiap2l1, BC094435, Bgn, Bpifa1, Calcrl,
Calr, Camk2n1, Cat, Cav1, Cavin2, Cbr2, Ccn1, Ccn2, Ccnl1, Ccrl2, Cd34, Cdc42bpg, Cdh11, Cdh5, Cdkn1a, Cdo1, Cebpb, Chchd2, Cldn3, Cldn5, Clec14a, Clic4, Cnn2, Col1a2, Col3a1,
Col4a1, Col6a1, Col6a3, Crip1, Csrnp1, Csrp1, Cst3, Ctdsp1, Ctnna1, Cttnbp2nl, Cxcl15, Cxcl2, Cyb5a, Cyp2f2, Cytl1, Ddx17, Dennd5a, Depp1, Dnaja1, Dpysl2, Dusp1, Dynll1, Dynlt1a, Ecscr, Edn1,
Eef1a1, Eef2, Efnb1, Efnb2, Egr1, Ehd4, Eif1, Eif4a2, Enpep, Epas1, Erdr1x, Ero1a, Errfi1, Ets2, Eva1b, Ezr, F2r, Fendrr, Fhl1, Fmo1, Fos, Foxf1, G0s2, Gdi2, Gm13363,
Gm13430, Gm19579, Gm3150, Gm5526, Gm6788, Gnai2, Gnb2, Gng11, Gpi1, Gprc5a, Gpx3, Gsn, Gstm2, Gucy1b1, Gyg1, H1f0, H2-Ea, H2-Eb1, Hba-a2, Hbb-b1, Hc, Higd2a, Hmcn1, Hnrnpu, Hnrnpul1,
Hsp90ab1, Hspa1b, Hspa5, Hspd1, Icam2, Ier2, Igfbp5, Il1b, Inmt, Irf2bp2, Itga8, Itm2b, Ivns1abp, Jcad, Jdp2, Jun, Junb, Jund, Kank2, Kdr, Kitl, Klf13, Klf2, Klf4, Klf9,
Klhl9, Krt8, Lamp1, Lilrb4a, Limch1, Lmcd1, LOC100503721, Lyz2, Macf1, Malat1, Mapk3, Marchf7, Matr3, Mfap4, Mfge8, Mrfap1, Msrb1, Mthfd1, Myadm, Myh10, Mylk, Nckap5, Ndufa13, Nedd9, Nfib,
Nfkbia, Nfkbiz, Nherf2, Niban1, Nop10, Nr1d1, Nr4a1, Nrep, Nrp1, Olfml3, Pald1, Pcbp1, Pcdh1, Pde5a, Per1, Phlda1, Plpp3, Pltp, Plvap, Ppia, Ppp1r14a, Ppp1r15a, Prex2, Cap1, Ptges3,
Ptma, Ptprf, Pmp22, Tns1, Pygl, Rab34, Ramp2, Rapgef2, Rasgef1b, Rasl11b, Rbp1, Reck, Ripply3, Rnaset2a, Zfp36, Rpl17-ps10, Rpl28, Rpl31-ps12, Rpl39-ps1, Rplp1, Rplp2, Rps15, Rps21, Rps27rt, Rps29,
Rtkn2, S100a8, S100a9, Scgb1a1, Scn7a, Scnn1a, Scube2, Sdf2, Selenop, Selenow, Senp3, Septin4, Serpinh1, Sesn1, Sftpb, Sftpc, Sgk1, Skp1, Slfn4, Smad6, Snhg8, Snrk, Snx3, Sparc, Spon1,
Spry1, Sptan1, Sptbn1, Srsf5, Stard8, Stk17b, Tcp11l2, Tek, Thbd, Timp2, Timp3, Tjp1, Tmbim6, Tmcc3, Tmem204, Tmem50a, Tmsb10, Tmsb4x, Tmt1a, Tmt1a2, Tnn, Tns3, Tomm6, Tox2, Tpt1,
Trp53inp1, Tspan13, Tuba1a, Tuba1b, Tubb5, Ubb-ps, Uba52, Ubl3, Vamp3, Vcl, Ywhab, Ywhae, Zbtb16

Set: Ppt1 KO mouse GSE15379 sample 2780
Study: GSE15379
